# Valproic Acid-235 mg/kg in Water-Rat-Liver-1d

Organism: Rattus norvegicus
Source: Enrichr library DrugMatrix
Set type: genes differentially expressed in rat or human cells and tissues after a compound
Resource: https://ntp.niehs.nih.gov/drugmatrix/

Up-regulated or higher (282):
Psmd6, Enpp2, Anpep, Jtb, Pcca, Decr1, Oxa1l, Orm1, Ndufs7, Hspa8, Rdh5, Cyp2c6, Mbl1, Ctsh, Puf60, Acadm, Slc25a20, Arhgap8, Echs1, Mrpl9, Usp5, RGD1565889, Psmb3, Pitpnb, Swi5,
Echdc2, Copb2, Tmt1a, Prodh2, RGD1561181, Atp5mc2, Grhpr, Uox, Cpt1a, Med4, Gstt3, Ldha, Rpl12, Gsta3, Adh4, Lrp1, Slc2a2, Rps19, Tarbp2, Thnsl2, Tmem223, Ubl4a, Tpsb2, Cops4, Stmp1,
Zmat2, Apoa2, Slc10a1, Msrb1, Ctdsp1, Ppp1ca, Adora1, Cd63, Masp2, UGT1A6, Rbis, Acaa1b, Ahcy, Acox2, Glyatl2, Gdf15, Srsf5, Ndufb11, Tacr1, Tjp1, Sars1, Apoc1, Wbp2, Urah, Mrpl16,
Sf3b2, Rab11a, Banf1, Cisd1, Tcea3, Htra1, Sccpdh, Plau, Cmbl, Ces1c, Rpl39, Herpud1, Trappc6a, Acsl4, Rack1, Rnls, Hadh, Klkb1, Acox1, Pfdn1, Id3, Psmb7, Babam2, Stau1, Polr2i,
Rnd2, Suclg1, Samm50, Usp3, Tmem256, Slc22a7, Nit1, Slc22a18, Ehhadh, Iah1, Anapc2, Ndufb10, Slc6a13, Kdelr1, Cyp2a2, Pgrmc1, Hspe1, Fcf1, Fahd1, Eci3, Lrp11, Jade1, Cxcl1, Naxe, Fmo1,
Nedd8, Emc2, Acaa2, Rpl18, Slc27a2, Cyp7a1, Bet1, Rpl10, Nipsnap1, Hrg, Aig1, Cpt2, Rpl23, Rps15, Bsg, Pfdn5, Nr0b2, Ndufb8, Mrps12, Rps3a, Snx24, Stat2, Pold4, Acat1, Tuba1b,
Serping1, Lamtor1, Fabp7, Vdac2, Mgst1, Baat, Pacsin3, Gtf2b, Trap1, Gk, Pbld1, Mpst, Col18a1, Tnfaip1, Sod1, Micos10, Rex1bd, S100a4, Cyp3a23-3a1, Acadl, Mbd3, Cyp17a1, Adi1, Vps29, Coa5,
Dhrs7, Farsb, Tbca, Mtarc1, Lias, Hexa, Nupr1, Hacl1, Eps8l2, Slc38a3, Tpt1, Isoc2b, Fth1, Cox19, Fgb, Nme3, Mat2b, Cyb5a, Tmem14c, Emc3, Mtarc2, Selenbp1, Cpb2, Dusp11, Clk4,
Akr1c3, Dpys, Eif4ebp1, Arpin, Stip1, Crot, Scp2, Pccb, Cox7b, Mgmt, Arl1, Tmub1, Reep6, Gjb1, C5h1orf210, Coq7, Hsd17b2, Acsm2, Acads, Gsta2, Rps6, Amacr, Mcee, Cox7a2l, Xylb,
Clpp, Acadvl, Abhd14b, Tnfsf12, Clu, Dhrs1, Use1, Cyp2e1, Cox14, Hadhb, Adh1c, Tmem150a, Hbp1, Naxd, Grpel1, Npc2, Tnf, Tent2, Vnn1, Plg, Hacd2, Psmd3, Cbr4, Aox1, Tyrobp,
Hoga1, Rpl6, Adtrp, Map2k5, Tmem176a, Shmt2, Atp5mc3, RGD1564906, Eif4e2, Haao, Rps10, Sar1b, Dao, Dmac1, Selenow, Apcs, Eif2s2, Tat, Alad, Apoe, Phb2, C18h18orf32, Rcl1, Mrpl28, Mrps9,
Rab17, Tle5, Ca3, Mat1a, Hpn, Agxt2, Sat2

Down-regulated or lower (318):
Bkgd, Tmbim6, Shfl, Tsc22d1, Insig2, Nt5e, Kank1, Tmpo, Comt, Ppif, Txn1, Csrp1, Mrps28, Mrpl15, Rnase4, Cth, Sult1a1, Dusp3, Otc, Scarb1, Ndfip1, Tgoln2, Azgp1, Psma5, Vkorc1,
Bmp1, Crem, Havcr1, Apoa1, G3bp2, Zc3h15-ps3, Nfe2l2, Nfib, Ephx2, Ybx3, C1qa, Uqcrh, Fkbp11, Ndufb5, Cd74, Fabp1, C4bpa, Atp2b1, Ttc13, Perp, C2, Rpl32, Oas1k, Spp2, Cyp1a2,
Tmem97, Sub1, Chpt1, Cyp3a18, Cyp51, Mdh2, Clpx, Cyp4f6, Rnf10, Gnmt, Rnasek, Ugdh, Fetub, Tagln2, Snrpb, Tfrc, Myh9, Slc22a1, Proc, Pigr, Nsdhl, Lypla1, LOC120101643, Sc5d, Ftcd,
Gamt, Tsen34, Cltc, Itpa, Zfp36l1, Hmgn1, Avpr1a, Lman1, Pnrc1, Ttn, Nme2, Cops9, Retsat, Ldhal1, Vegfa, Pacc1, Ei24, Mrpl41, P4hb, Fbxo9, Rarres2, Nipsnap3a, Acsl3, Vmp1, Rnf130,
Atp5f1c, Dusp2, Prdx4, Ndufv2, Ugt2b15, Pdia3, Ndufa5, Sdhb, Mrps35, Fbxw5, Rps17, RGD1565157, Enpep, Khk, Gckr, Hmga2, Hao2, Tubb4b, Wfdc2, Selenop, Gdi2, Ankrd13c, Wbp1l, Kcna2, Cdv3l1,
Cavin3, Alb, Pts, Mal2, Vps51, Upb1, Ppa1, Akap4, Glod5, Acp2, Acly, Adss2, Lgals8, Tspan31, As3mt, Msmo1, Psmb4, F10, Dalrd3, Ccs, Erlin1, Gch1, Agt, Hrk, Vdac3,
Sert1, Sephs2, Cd302, Sult2a1, Ece1, Ssr3, Vtn, Rbm8a, Sparc, Serpina10, Tmem205, Lipc, Atp5f1a, Isca2, Arhgef19, Rpl29, Gnpnat1, Grn, Gc, Tmed9, Lcat, Pxmp2, Tspan12, Stt3b, Rbp1,
Hnrnpk, Psme2, Dmgdh, Tsku, Tln2, Pttg1ip, Hnrnpm, Pcbp1, Cul3, Ddc, Mif, Sec11c, Cyp2c11, Sec11a, CES5, Tmed7, Adora3, Slc25a30, Clp1, Dio1, Ctsf, Apoa5, Cyp2c22, Ppp1r3c, Psma4,
Ube2b, Cp, Nudt4, Timm8a1, Fasn, Srd5a1, Hp, Itih4, C4bpb, Fbp1, Rida, Memo1, Nfatc4, G6pc1, Pah, Pgk1, Pck1, Rps8, Snw1, Tmed2, Dstn, Rrp7a, Cycs, Akr1c14, Dgat2,
Pmvk, Atp5mc1, Peli1, Ccl6, Rpsa, Aldh6a1, Cfi, Popdc2, Clta, Pon1, A2m, Prph, Canx, Ssr2, Gabarap, Sdf4, Selenof, Cdo1, Acss2, Pnp, Mgat4b, Otud4, Kdelr2, Akr7a3, Magt1,
Arf4, Calm2, Asgr1, Fam162a, Sult1e1, Park7, Idi1, Glul, Secisbp2l, Rab5if, Pgap6, Gbe1, Gclc, Nnt, Akr1d1, Ninj1, Itih3, Nrep, Oaf, RGD1309362, Ethe1, Notch2, Tm9sf1, Serpina3n, Pex13,
Enpp3, Arl8b, Pabir1, Esd, C3, Pklr, Ugp2, Osgin1, Rad23b, Maob, Fads1, Cideb, Mpc1, Mxd4, Adipor2, Serpina3c, Stac3, Abcb11, Pon2, Serpina3m, Mvd, Gstm1, Cyp2f4, C9, Ddx6,
Sumo3, Aadat, Atp5mf, Sigmar1, Tprg1l, Manf, Ltap1, Os9, Sypl1, Ang, Prodh1, Alas2, Col4a1, Smad5, Hspa5, Rps11, Ubl3, Cdc50a
